Gene list: Genes Down-Regulated In Myotonic Dystrophy 1 Markers In Human Myoblasts GSE22498
Species: Homo sapiens
Database: Enrichr library HDSigDB Human 2021
Study: GSE22498
Set type: gene signatures collected for Huntington's disease research
Resource: https://www.hdinhd.org/

Genes (48):
- B3GALT2 (beta-1,3-galactosyltransferase 2)
- TNFSF4 (TNF superfamily member 4)
- DSP (desmoplakin)
- MYOD1 (myogenic differentiation 1)
- ENO2 (enolase 2)
- GFRA1 (GDNF family receptor alpha 1)
- HEPH (hephaestin)
- MPP7 (MAGUK p55 scaffold protein 7)
- CELF2 (CUGBP Elav-like family member 2)
- PLAT (plasminogen activator, tissue type)
- SYNPO2 (synaptopodin 2)
- PHYHD1 (phytanoyl-CoA dioxygenase domain containing 1)
- PTH1R (parathyroid hormone 1 receptor)
- SORBS2 (sorbin and SH3 domain containing 2)
- MARCKS (myristoylated alanine rich protein kinase C substrate)
- CYRIA (CYFIP related Rac1 interactor A)
- HOXC11 (homeobox C11)
- SLC38A4 (solute carrier family 38 member 4)
- FXYD6P3 (FXYD domain containing ion transport regulator 6 pseudogene 3)
- COL11A1 (collagen type XI alpha 1 chain)
- CDH15 (cadherin 15)
- NES (nestin)
- CHST15 (carbohydrate sulfotransferase 15)
- LMO7 (LIM domain 7)
- PGF (placental growth factor)
- MACF1 (microtubule actin crosslinking factor 1)
- ACTC1 (actin alpha cardiac muscle 1)
- TMEM71 (transmembrane protein 71)
- CHRNA1 (cholinergic receptor nicotinic alpha 1 subunit)
- TIMP3 (TIMP metallopeptidase inhibitor 3)
- INA (internexin neuronal intermediate filament protein alpha)
- DYSF (dysferlin)
- KIRREL3 (kirre like nephrin family adhesion molecule 3)
- GALNT5 (polypeptide N-acetylgalactosaminyltransferase 5)
- ASB5 (ankyrin repeat and SOCS box containing 5)
- DAAM2 (dishevelled associated activator of morphogenesis 2)
- GRIA1 (glutamate ionotropic receptor AMPA type subunit 1)
- RGMB (repulsive guidance molecule BMP co-receptor b)
- FXYD6 (FXYD domain containing ion transport regulator 6)
- DMD (dystrophin)
- FGF11 (fibroblast growth factor 11)
- PDE10A (phosphodiesterase 10A)
- MUSK (muscle associated receptor tyrosine kinase)
- SGCA (sarcoglycan alpha)
- CDH11 (cadherin 11)
- ALPK3 (alpha kinase 3)
- ATP10A (ATPase phospholipid transporting 10A (putative))
- KCNH1 (potassium voltage-gated channel subfamily H member 1)
